LEPR
Homo sapiens, Harmonizome dataset LINCS L1000 CMAP CRISPR Knockout Consensus Signatures

leptin receptor. The protein encoded by this gene belongs to the gp130 family of cytokine receptors that are known to stimulate gene transcription via activation of cytosolic STAT proteins. This protein is a receptor for leptin (an adipocyte-specific hormone that regulates body weight), and is involved in the regulation of fat metabolism, as well as in a novel hematopoietic pathway that is required for normal lymphopoiesis. Mutations in this gene have been associated with obesity and pituitary dysfunction. Alternatively spliced transcript variants encoding different isoforms have been described for this gene. It is noteworthy that this gene and LEPROT gene (GeneID:54741) share the same promoter and the first 2 exons, however, encode distinct proteins (PMID:9207021).[provided by RefSeq, Nov 2010] (NCBI Entrez Gene Database, 3953)

Link: https://ncbi.nlm.nih.gov/gene/3953
Set type: gene perturbation
Association: gene-gene associations by differential expression of gene A following perturbation of gene B
Measurement: gene expression by L1000 assay

Increased expression (250):
SSBP2, NFATC3, MGP, ZDHHC6, TMT1A, KRT19, ESR1, DCXR, SLC37A4, PPP1R3C, SELENOP, RPA3, RAB25, ANPEP, INSIG1, PLCB1, IGFBP2, PRDX2, CD302, OLFM1, CPVL, FBP1, SDC2, C7, AGR2,
ACSL5, HOXC6, IQGAP2, HS2ST1, DPYD, ZBTB18, IDH2, PPA2, KANK2, METRN, FBXO5, SPINT2, PLPP3, GPSM2, CLU, INPP5A, LYZ, ENC1, TFPI, DCLK1, NPM3, ALDH1A2, PCP4, YEATS4, CEP15,
SKIC8, DCPH1, PTK2, STK26, CYP1B1, SPC25, THYN1, HADHA, TMEM106C, CCNA2, DLGAP5, ACAT2, CDCA4, ASF1B, NDP, MYO5C, TMEM106B, IARS2, FGFR3, CRLF1, NRGN, PRIM1, POLE2, RAB20, NUDT1,
MYH11, DHRS11, MAGED1, WWOX, ELOVL6, APLP2, CHRDL1, MICU2, ZNF443, CRIP2, HMGB2, AKAP7, NDNF, SAP30, FAM3C, APOBEC3G, SFTPB, BARD1, NEK2, CST3, TRMT5, SPART, CDKN2C, RAB11A, ARL3,
PAN2, TSPAN13, IGFBP5, GCA, CASP2, LIPT1, SAXO6, SORL1, CTSW, CCNF, ATF1, MOCS2, OIP5, RBM3, RAPSN, PDK3, SFTPC, RPS5, HMGN5, MBIP, KIF15, ADK, LRBA, KHK, RNASEH2A,
ACOX2, CBX3, MAOA, CRIP1, DBF4, XPNPEP2, NELL2, EFEMP1, CD209, RBBP7, NPTN, GSTA1, BGN, LANCL1, BEX1, NHERF1, HAPLN1, MDFIC, GATM, ABCD3, ARB2A, CUTC, APOA1, ITGB3BP, CD96,
RAD51AP1, MSMO1, ID4, RMI1, NDC80, SFTPA2, CDS1, AMD1, HELLS, PRKACB, PLN, MPHOSPH9, TMEM100, PLEKHF2, NEIL3, RNF167, LBR, CTSK, MYBL1, SUV39H1, ERLIN1, PEX2, RLIG1, SOBP, NUCKS1,
LEPR, SRP9, HS3ST1, IL17RB, XIC, DPYSL2, TEX30, CYFIP2, AZF1, CLEC10A, HMGN2, NAT1, RFC5, ENO1, FABP6, KIF20A, RAMP1, AKAP11, RACGAP1, USP1, APOC3, GINS2, VRK1, NR1D2, PSIP1,
KIF11, CHEK2, TOP2A, SYT1, DMBT1, PCOLCE2, SMCHD1, SIRT3, SUZ12, LY75, EIF1AX, NSL1, CCL13, TMPO, IL2RG, RBBP8, PRKD3, CDC7, EIF2AK2, SFRP1, B3GNT1, WDR76, CDC42EP3, ALDOC, TMEM38B,
COL21A1, AMFR, SEC23A, ANGEL2, RNASEH2B, PRKDC, SRSF3, PNKP, ACTL6A, ENO2, COMMD8, PTGES3, SIVA1, BST2, CCDC47, SEPTIN7, PDGFC, GRB14, FANCL, LSM2, NAP1L3, ADRA2A, FRZB, NR2F2, REG3A

Decreased expression (249):
CXCL8, HSPA1A, S100A8, CHAC1, PERP, KLK10, MAP7, TIMM22, C3, ASS1, KRT14, SLPI, CX3CR1, SGK1, CXCL10, S100A9, TRIM29, ATF3, PI3, CA2, SERPINB2, AREG, MVP, HMOX1, SIK1,
NNMT, BASP1, CEBPB, IER5, GJA1, PPP1R15A, RPS4Y1, NXN, SLC7A11, RELB, SLC38A1, IRS2, KLK11, CDKN1A, IFI27, H2BC5, HSPA2, MARCKS, ADM, KLK6, DDX21, LCN2, JMJD6, MAP1LC3B, RND3,
FTH1, GADD45A, CD55, PIEZO2, TSPO, TNFAIP3, RGCC, IL1RN, PXDN, FN1, OPTN, APOD, DNAJA3, S100A7, ALOX5AP, TRIP6, NID2, OXTR, PLPP2, KRT17, GNAS, ANXA3, PLAAT3, THBS2, TBC1D8,
HSPA6, COL5A1, SOD2, ZC3H12A, AKR1C2, KLF4, KLF6, MYOF, HTRA1, TFPI2, EPHA2, PLK2, TNFRSF10B, TNFSF10, NAMPT, CLTB, ANXA1, CXCL11, SYNGR3, TAP1, TM4SF1, DNAJB2, TRIM16, SERPINB5, CXCL13,
KRT23, KLK7, SPON2, LRRC15, JUNB, CEMIP, RGS1, ASNS, SNAI2, IL32, BIK, GNAI1, GPX2, PMAIP1, AKAP9, SOX11, TNFRSF21, MAFF, PUM3, KLHL24, KLK5, SLC38A2, ZFP36, IFIT3, PRSS23,
AK1, CAPN3, MMP1, MYO1B, GAL, DNAJA1, MITF, GNG11, H2BC12, DEFB1, IFRD1, TDO2, CST1, SLC39A14, WIPI1, SLC12A2, DNAJC6, OLFML2A, ELL2, NPAS2, PPIF, VSNL1, NEU1, MCM2, ADAMTS1,
MX1, NEAT1, SCGB2A1, TCN1, MYC, NRCAM, MAGEA3, MIR22HG, PHLDA2, IFNGR1, TIPARP, PTP4A1, FOSL2, RUNX1, ZNF91, SPATA20, SLC2A6, LRRC8D, VCL, AKR1B1, CXCL2, CTSD, ISG20, EGR1, CFB,
UBE2L6, DSP, STC2, SLC1A3, COL10A1, POPDC3, GAB2, CEL, IFIT1, F2RL1, AKR1C1, ISG15, KANK1, CD37, INHBB, COL15A1, LOXL2, HSPB1, SLC2A5, SMURF1, RELA, CRYAB, VGLL4, PSAT1, TUFT1,
TRIM22, SEMA5A, TNFSF4, RRAGC, MYH10, H2AC6, FHL2, BTG1, HSP90AA1, TWIST1, RGS16, PTGER4, DCN, OXA1L, PRAME, FABP4, ANTXR1, WARS1, P3H2, NFE2L1, RRAGA, CTSL, BBOX1, LBH, GDF15,
MAP7D1, REXO2, DUSP10, RABEP2, FCGBP, MORC4, COL11A1, PFKP, HPGDS, PRRG1, ADAMTS5, ADRB2, IRF1, BHLHE41, LGALS4, DDIT3, RTN2, AZGP1, NFKBIA, EPYC, RIN2, GPX1, PLK3, CCND3
